Gene list: CPC013 PC3 24H-BRD-K15592317-10.0
Species: Homo sapiens
Database: Enrichr library LINCS L1000 Chem Pert
Set type: genes differentially expressed after treatment with a drug or compound
Resource: https://clue.io/

Up-regulated or higher (49):
- SHC1 (SHC adaptor protein 1)
- WASHC3 (WASH complex subunit 3)
- DCAF11 (DDB1 and CUL4 associated factor 11)
- CAV2 (caveolin 2)
- ASCL3 (achaete-scute family bHLH transcription factor 3)
- RBM15B (RNA binding motif protein 15B)
- GREM2 (gremlin 2, DAN family BMP antagonist)
- ENTREP3 (endosomal transmembrane epsin interactor 3)
- SMAD3 (SMAD family member 3)
- PPP2R3C (protein phosphatase 2 regulatory subunit B''gamma)
- ACSF2 (acyl-CoA synthetase family member 2)
- GOSR1 (golgi SNAP receptor complex member 1)
- ACACA (acetyl-CoA carboxylase alpha)
- FMO2 (flavin containing dimethylaniline monoxygenase 2)
- MISP (mitotic spindle positioning)
- SLC27A3 (solute carrier family 27 member 3)
- APOE (apolipoprotein E)
- TGM3 (transglutaminase 3)
- C2CD5 (C2 calcium dependent domain containing 5)
- DCAF10 (DDB1 and CUL4 associated factor 10)
- DBH (dopamine beta-hydroxylase)
- HSD17B11 (hydroxysteroid 17-beta dehydrogenase 11)
- GTSE1 (G2 and S-phase expressed 1)
- MAIP1 (matrix AAA peptidase interacting protein 1)
- RRP8 (ribosomal RNA processing 8)
- ADH5 (alcohol dehydrogenase 5 (class III), chi polypeptide)
- ADCY2 (adenylate cyclase 2)
- JUN (Jun proto-oncogene, AP-1 transcription factor subunit)
- CDH3 (cadherin 3)
- PCMT1 (protein-L-isoaspartate (D-aspartate) O-methyltransferase)
- SNCA (synuclein alpha)
- IGFBP1 (insulin like growth factor binding protein 1)
- GRID2 (glutamate ionotropic receptor delta type subunit 2)
- AKR1C2 (aldo-keto reductase family 1 member C2)
- ATXN2L (ataxin 2 like)
- STX1A (syntaxin 1A)
- DUSP22 (dual specificity phosphatase 22)
- ASRGL1 (asparaginase and isoaspartyl peptidase 1)
- COMMD4 (COMM domain containing 4)
- CROCC (ciliary rootlet coiled-coil, rootletin)
- CYP3A43 (cytochrome P450 family 3 subfamily A member 43)
- FUS (FUS DNA/RNA binding protein)
- CD47 (CD47 molecule)
- CYP2W1 (cytochrome P450 family 2 subfamily W member 1)
- GRIK1 (glutamate ionotropic receptor kainate type subunit 1)
- CBLL1 (Cbl proto-oncogene like 1)
- SDHAF3 (succinate dehydrogenase complex assembly factor 3)
- CASP10 (caspase 10)
- CCL25 (C-C motif chemokine ligand 25)

Down-regulated or lower (20):
- ABCA2 (ATP binding cassette subfamily A member 2)
- ABCA3 (ATP binding cassette subfamily A member 3)
- ANKRD36BP2 (ankyrin repeat domain 36B pseudogene 2)
- ANXA5 (annexin A5)
- ARID4B (AT-rich interaction domain 4B)
- ATG12 (autophagy related 12)
- CAPNS1 (calpain small subunit 1)
- CEP85 (centrosomal protein 85)
- COA1 (cytochrome c oxidase assembly factor 1)
- DERA (deoxyribose-phosphate aldolase)
- DNASE2 (deoxyribonuclease 2, lysosomal)
- DTNB (dystrobrevin beta)
- FAM120A (family with sequence similarity 120 member A)
- FXYD3 (FXYD domain containing ion transport regulator 3)
- LHCGR (luteinizing hormone/choriogonadotropin receptor)
- PAFAH1B3 (platelet activating factor acetylhydrolase 1b catalytic subunit 3)
- PPP1R14B (protein phosphatase 1 regulatory inhibitor subunit 14B)
- PPP2R5B (protein phosphatase 2 regulatory subunit B'beta)
- SFI1 (SFI1 centrin binding protein)
- TBC1D13 (TBC1 domain family member 13)
